Organism: Homo sapiens
Source: Harmonizome dataset Carcinogenome Chemical Perturbation Carcinogenicity Signatures
Set type: small molecule perturbation
Association: gene-small molecule perturbation associations by differential expression of gene following small molecule perturbation
Measurement: gene expression by L1000 assay

Increased expression (6):
P4HTM, SMIM40, PPP1R13B, ANO10, GAPDH, NCSTN

Decreased expression (8):
S100P, FAIM, LDHD, HACD3, EIF5, BCAP29, PROM1, TEX10

Set: CRCGN015_HEPG2_48H:H21
estradiol 11.59 um perturbation at 48 h in HEPG2 (Carcinogenome)
